Organism: Homo sapiens
Source: Harmonizome dataset LINCS L1000 CMAP Signatures of Differentially Expressed Genes for Small Molecules
Set type: small molecule perturbation
Association: gene-small molecule associations by differential expression of gene following small molecule perturbation
Measurement: gene expression by L1000 assay

Increased expression (146):
IL6 RRAGC HSPB8 EIF1B ADAM17 RALA SLC7A11 TKT UCHL1 TFDP2 RGS5 AKR1C2 IL6R CTSL SOD1 ARMCX3 RHCG TAC1 GCH1 IGKC AKR1C3 SIK3 UBE2G1 GLA RIT1
SPRR3 FGFR3 ENAH S100A12 RAPGEF2 BTG3 CRISPLD2 EMC3 NEU1 MAFB LRRFIP2 GABARAPL1 ZFP36 SPINK5 GAL PSMD12 CDKN1A BAG3 JUN CHRNA3 IGHMBP2 TSC22D2 SPTLC2 IFRD1 FTH1
MLLT11 PAFAH1B1 SOD2 SPAG9 ACSL1 PPP1R15A GJA1 ARPP19 CLC MAFG TXNRD1 ALAS1 TBX2 FRS2 HSPA13 MT1M RND3 DUSP1 GCLC PRG2 SRGN ABCG2 GADD45A CEBPB TALDO1
SFN PRAME KIDINS220 IL1R2 1060P11.3 CYLD CYP1B1 RIOK3 CYB5R1 G6PD SMAP1 ADM HSPA4L BLVRB RRAS2 OXSR1 KLHL21 ME1 CA2 DNAJB6 NFATC1 HPSE LGALS8 ATF3 PCSK1N
ELL2 AKR1C1 PIR CHMP1B TUBB2B GCLM PFKFB3 AQP8 SERINC5 DNAJC6 ANKRD12 LARP1 NUP98 TUFT1 TXNL4B TSPAN7 MAP1LC3B DDIT3 CLU PMAIP1 QPRT ATP1B3 HMOX1 SAT1 SLC3A2
PIM1 NPC1 PTP4A1 QKI SWAP70 MIR22HG DDIT4 DNAJB4 RYBP ZSCAN18 JUND EPHX1 SEC24A SQSTM1 KRT16 MYC TP53BP2 TUBB2A SPRR2B AKR1B10 AQP3

Decreased expression (141):
- A2M (alpha-2-macroglobulin)
- ACP6 (acid phosphatase 6, lysophosphatidic)
- ACTA2 (actin alpha 2, smooth muscle)
- ACTG2 (actin gamma 2, smooth muscle)
- ADH1B (alcohol dehydrogenase 1B (class I), beta polypeptide)
- ADIRF (adipogenesis regulatory factor)
- AGR2 (anterior gradient 2, protein disulphide isomerase family member)
- ALDH1A3 (aldehyde dehydrogenase 1 family member A3)
- ALDH7A1 (aldehyde dehydrogenase 7 family member A1)
- AMIGO2 (adhesion molecule with Ig like domain 2)
- ANO1 (anoctamin 1)
- ANXA4 (annexin A4)
- AREG (amphiregulin)
- ARHGAP29 (Rho GTPase activating protein 29)
- AZGP1 (alpha-2-glycoprotein 1, zinc-binding)
- BDH1 (3-hydroxybutyrate dehydrogenase 1)
- BIK (BCL2 interacting killer)
- CAMK2N1 (calcium/calmodulin dependent protein kinase II inhibitor 1)
- CAPG (capping actin protein, gelsolin like)
- CASP1 (caspase 1)
- CAV1 (caveolin 1)
- CCDC85B (coiled-coil domain containing 85B)
- CCN1 (cellular communication network factor 1)
- CCND1 (cyclin D1)
- CD53 (CD53 molecule)
- CDC25B (cell division cycle 25B)
- CDH1 (cadherin 1)
- CDH3 (cadherin 3)
- CDK1 (cyclin dependent kinase 1)
- CHRDL1 (chordin like 1)
- COG7 (component of oligomeric golgi complex 7)
- COL1A2 (collagen type I alpha 2 chain)
- COL6A3 (collagen type VI alpha 3 chain)
- CRIP2 (cysteine rich protein 2)
- CRYBG1 (crystallin beta-gamma domain containing 1)
- CX3CL1 (C-X3-C motif chemokine ligand 1)
- DES (desmin)
- DPYD (dihydropyrimidine dehydrogenase)
- DUSP4 (dual specificity phosphatase 4)
- EFEMP1 (EGF-like fibulin extracellular matrix protein 1)
- ENC1 (ectodermal-neural cortex 1)
- EPHA3 (EPH receptor A3)
- ESR1 (estrogen receptor 1)
- ETV1 (ETS variant transcription factor 1)
- F2R (coagulation factor II thrombin receptor)
- FAM3C (FAM3 metabolism regulating signaling molecule C)
- FBP1 (fructose-bisphosphatase 1)
- FEZ1 (fasciculation and elongation protein zeta 1)
- FXYD3 (FXYD domain containing ion transport regulator 3)
- GALNT12 (polypeptide N-acetylgalactosaminyltransferase 12)
- GALNT3 (polypeptide N-acetylgalactosaminyltransferase 3)
- GALNT7 (polypeptide N-acetylgalactosaminyltransferase 7)
- GAS1 (growth arrest specific 1)
- GTF3A (general transcription factor IIIA)
- HES1 (hes family bHLH transcription factor 1)
- HMGA2 (high mobility group AT-hook 2)
- HMGB1 (high mobility group box 1)
- IFI44L (interferon induced protein 44 like)
- IFIT1 (interferon induced protein with tetratricopeptide repeats 1)
- IGFBP5 (insulin like growth factor binding protein 5)
- IGFBP7 (insulin like growth factor binding protein 7)
- IL33 (interleukin 33)
- ITGA3 (integrin subunit alpha 3)
- ITGB4 (integrin subunit beta 4)
- KRT19 (keratin 19)
- KRT7 (keratin 7)
- KRT8 (keratin 8)
- LAMA3 (laminin subunit alpha 3)
- LGALS1 (galectin 1)
- LIPA (lipase A, lysosomal acid type)
- LOXL1 (lysyl oxidase like 1)
- LRIG1 (leucine rich repeats and immunoglobulin like domains 1)
- LSM7 (LSM7 homolog, U6 small nuclear RNA and mRNA degradation associated)
- LUM (lumican)
- LY6E (lymphocyte antigen 6 family member E)
- LY75 (lymphocyte antigen 75)
- LYZ (lysozyme)
- MACF1 (microtubule actin crosslinking factor 1)
- MAD2L1 (mitotic arrest deficient 2 like 1)
- MGP (matrix Gla protein)
- MLPH (melanophilin)
- MMP7 (matrix metallopeptidase 7)
- MRTFB (myocardin related transcription factor B)
- MUC5AC (mucin 5AC, oligomeric mucus/gel-forming)
- MXRA5 (matrix remodeling associated 5)
- MYH11 (myosin heavy chain 11)
- MYO5C (myosin VC)
- NFIB (nuclear factor I B)
- NIPSNAP2 (nipsnap homolog 2)
- NNT (nicotinamide nucleotide transhydrogenase)
- NR2F1 (nuclear receptor subfamily 2 group F member 1)
- NT5E (5'-nucleotidase ecto)
- PAIP1 (poly(A) binding protein interacting protein 1)
- PCLAF (PCNA clamp associated factor)
- PIK3C2B (phosphatidylinositol-4-phosphate 3-kinase catalytic subunit type 2 beta)
- PLN (phospholamban)
- PODXL (podocalyxin like)
- PPARG (peroxisome proliferator activated receptor gamma)
- PRDX2 (peroxiredoxin 2)
- PRSS2 (serine protease 2)
- PSMB9 (proteasome 20S subunit beta 9)
- PTTG1 (PTTG1 regulator of sister chromatid separation, securin)
- PXDN (peroxidasin)
- PYCARD (PYD and CARD domain containing)
- RARRES1 (retinoic acid receptor responder 1)
- RBM3 (RNA binding motif protein 3)
- RGS2 (regulator of G protein signaling 2)
- RNASEH2A (ribonuclease H2 subunit A)
- S100A4 (S100 calcium binding protein A4)
- S100A6 (S100 calcium binding protein A6)
- SCNN1A (sodium channel epithelial 1 subunit alpha)
- SDC4 (syndecan 4)
- SEMA3A (semaphorin 3A)
- SERPINB6 (serpin family B member 6)
- SLC2A10 (solute carrier family 2 member 10)
- SORL1 (sortilin related receptor 1)
- SOX4 (SRY-box transcription factor 4)
- SPARC (secreted protein acidic and cysteine rich)
- SPDEF (SAM pointed domain containing ETS transcription factor)
- SRSF7 (serine and arginine rich splicing factor 7)
- SULF1 (sulfatase 1)
- SYT1 (synaptotagmin 1)
- TACSTD2 (tumor associated calcium signal transducer 2)
- TFF1 (trefoil factor 1)
- TFF3 (trefoil factor 3)
- TFPI2 (tissue factor pathway inhibitor 2)
- TGFBR2 (transforming growth factor beta receptor 2)
- TGM2 (transglutaminase 2)
- THBS2 (thrombospondin 2)
- TIMP1 (TIMP metallopeptidase inhibitor 1)
- TMPRSS3 (transmembrane serine protease 3)
- TNC (tenascin C)
- TNFSF10 (TNF superfamily member 10)
- TOP2A (DNA topoisomerase II alpha)
- TRIB2 (tribbles pseudokinase 2)
- TSEN2 (tRNA splicing endonuclease subunit 2)
- TSPAN13 (tetraspanin 13)
- TSPAN4 (tetraspanin 4)
- UBE2C (ubiquitin conjugating enzyme E2 C)
- ZBED2 (zinc finger BED-type containing 2)
- ZFP36L1 (ZFP36 like 1 zinc finger CCCH-type)

Set: BRD-K61033289_15-Deoxy-?12,14-prostaglandin J2_PC3_24.0_h_10.0_um
